AD-30-TH82_0.1uM
Homo sapiens, Harmonizome dataset NIBR DRUG-seq U2OS MoA Box Gene Expression Profiles

Dose=0.1uM, Vadimezan, Interferon Inducers;Vascular Disrupting Agents (VDA);Mouse STING agonist targeting STING1 (Novartis, 123964)

Link: https://pubchem.ncbi.nlm.nih.gov/compound/123964
Set type: drug perturbation
Association: gene-drug perturbation associations by differential expression of gene following drug perturbation
Measurement: gene expression by RNA-seq

Increased expression (6):
- RNASEK (ribonuclease K)
- NT5DC2 (5'-nucleotidase domain containing 2)
- RETREG2 (reticulophagy regulator family member 2)
- MRPL37 (mitochondrial ribosomal protein L37)
- IMPDH2 (inosine monophosphate dehydrogenase 2)
- APRT (adenine phosphoribosyltransferase)
